# CPC008 HEPG2 6H-BRD-K53780220-10.0

Organism: Homo sapiens
Source: Enrichr library LINCS L1000 Chem Pert
Set type: genes differentially expressed after treatment with a drug or compound
Resource: https://clue.io/

Up-regulated or higher (92):
TRPM3 CDH6 IFI44L PPFIBP2 PTPRF GTF2E2 PEG3 APBA1 KIF18B DMWD AKAP17A SRCAP MSX1 ARIH1 SEC23A BBIP1 NR3C2 CPSF7 INF2 ADRA1A IL16 ATP6V0E1 UTP14A AHCYL2 C1orf35
NR3C1 ITGA8 ALMS1 CLCNKB ASRGL1 CEND1 APMAP BMP10 SEC22B TGFB2 PHKB IER3IP1 CASP1 CENPS WSB1 COPZ1 PRPF18 BCKDHB KIF1B HTR3A CD84 CARMIL1 CCDC59 GFI1 BRAP
PRCP ITGA10 ADAMTS7 KAZN DNASE2 TGM2 LDLR DPT MICOS10P1 IL22RA1 ITGB3 XK C2CD2L KCNK15 ATP5PO C11orf71 CDK19 ZNF787 CACNA1I NFX1 SHTN1 DPYSL4 NABP2 ADAMTS8 ADH5
KRT4 IFT81 ARHGAP19 ZNF512B HTR2C PPP1R7 ATXN2L RNF34 CYP51A1 SLC14A2 INVS LHCGR TM4SF1 EPOR BCL2A1 FBXO2 EPS15

Down-regulated or lower (154):
ABCA1, ABCF1, ABLIM1, ACAP1, ADAMTS2, ADCY10, AGRP, AHR, AIP, AKAP13, ALX4, AMDHD2, ANGPTL2, ANK1, ANKRA2, ANKRD10, ANKRD36BP2, ANXA4, AP3S2, AQP4, ARHGAP32, ARID3B, ARL4D, ARPP19, ATP2C1,
ATP5MJ, ATP8B4, AUP1, BBS9, BHMT2, BMP2K, BMS1, BNC2, BSPRY, BTG3, BUD31, C5, CALU, CASP3, CBR3, CCN2, CCND3, CCR2, CD163, CD84, CDKN1C, CENPC, CHD9, CHI3L1, CKB,
CLDN11, CNIH1, CNTLN, COL9A2, COPS7A, CPD, CSF3, CST5, CTRL, CTSD, CYBB, CYLD, CYP27B1, CYP4A11, CYP7B1, CYRIA, DCN, DDX19A, DDX4, DEPDC5, DLEC1, DMAC2L, DNALI1, DNM1, EED,
EGFR, EIF5, ELAC1, EML3, ERC2, EXOC3, FCGBP, FDFT1, FFAR3, FKBP4, FLNB, FOXA2, FSCN1, FUBP3, FUT3, FUT7, GABRB2, GET3, GJB1, GNA12, GNAI3, GNAS, GUCA1A, GZMB, HADHA,
HBS1L, HEG1, HFE, HIF1AN, HOXD10, HROB, HSPH1, HTATSF1, ICAM3, IGSF9B, JMJD6, JPT2, KAT6A, KIF14, KLHL21, MAP2K5, MELK, MNAT1, NNT, NOP16, NPEPL1, P4HTM, PAN2, PAXBP1, PHGDH,
PLEKHH3, PLXNA1, PSMD2, RFPL2, RFX1, RHOV, RPL31, RPN1, SH3BP5, SIKE1, SLC22A1, SLC30A10, SLC38A6, SLC3A2, SORBS3, SOX11, SPN, SPPL2B, SPR, SQLE, SRGN, SSTR3, STAT3, TANC2, TLCD3A,
TMCO1, URI1, WASHC5, ZNF586
